Gene set: ST-1859
Species: Homo sapiens
Database: Enrichr library LINCS L1000 Chem Pert Consensus Sigs
Set type: genes differentially expressed after treatment with a drug or compound
Resource: https://maayanlab.cloud/sigcom-lincs/#/Download

Up-regulated or higher (243):
ABCA8, ABHD3, ACSL1, ADCY9, ADGRG2, ADH1B, ADIRF, AGL, AGPAT5, AHNAK, AIDA, AKAP12, AKR1C1, AKR1C2, AKR7A2, ALOX5, AOC3, ARG2, ARL6IP1, BANK1, BLNK, BSG, BST2, C1QB, C2CD5,
CALCA, CAPN2, CASP2, CASP3, CCDC86, CCL19, CCL2, CCL8, CCNB1, CCND1, CCR2, CD320, CD36, CDC20, CELF2, CFD, CFH, CHN2, CHRDL1, CILP, CISH, CKS2, CLEC3B, CNIH4, COL10A1,
COL4A3, COLEC12, CRK, CTBP2, CTSC, CTTN, CXCL13, CXCL14, CXCL9, CYB5A, CYCS, CYP4B1, DCLK1, DCN, DDX39A, DDX3X, DEGS1, DESI2, DHCR24, DNM1L, DPP4, DPT, DPYD, EDRF1, EIF1AX,
EIF3B, EIF4G1, EPB41L3, ETNK1, EXPH5, FABP4, FABP5, FAM120A, FASTKD3, FBLN1, FBXO28, FEN1, FGL2, FIS1, GALNT2, GAREM1, GAS1, GCLM, GLRX3, GOLM1, GPRC5A, GRK5, GSTT1, HEATR1, HIC2,
HOXC10, HOXC6, HSPA4L, HSPB8, IGF1, IKZF1, IMPA2, INPP5A, INTS13, ITGA4, ITGAM, JADE3, JPT1, KCTD12, KDM6A, KPNA2, LAMA4, LAMP5, LAT2, LPCAT1, LPL, LSM5, LY96, LYZ, MAF,
MAFB, MAOA, MCM6, MDFIC, ME2, MED21, MFAP4, MGAT2, MLLT11, MOCOS, MRPS2, MRPS35, MT1E, MTRR, MYBPC1, NBEA, NDUFS6, NEFH, NFATC3, NOX4, NR3C1, NRIP1, NUP85, NUSAP1, NVL,
OMD, OPN3, P2RX5, PAX5, PAXIP1, PBK, PBX3, PCSK5, PDGFD, PDGFRL, PEG10, PHTF2, PIP, PIR, PLAAT3, PLXNC1, PNOC, POLE2, PON3, PPARG, PPIC, PRDX2, PRKCB, PRPF4, PSMB2,
PSMD5, PTGIS, PUDP, PWP1, PYCARD, PYROXD1, RAB11FIP2, RAB38, RACGAP1, RARRES2, RBM26, RCAN2, RECQL, RND3, RNF128, RTN1, SASH1, SCAF11, SCAF4, SCGB1A1, SERPINF1, SETBP1, SFTPB, SFTPC, SKP2,
SLBP, SLC16A1, SLC19A1, SLC1A1, SLC20A1, SLC30A1, SLC34A2, SMC1A, SOBP, SOWAHC, SPON2, STAP2, STIMATE, STK17A, STS, SUPV3L1, TBC1D9, TENT4A, TFB2M, TGFBR3, THAP11, TMED5, TMEM131L, TMEM164, TMEM176B,
TNF, TPD52, TRIM14, TTC39A, TUBA3D, TUBB4B, TXN, TXNRD1, WASL, YBX3, ZBTB18, ZBTB20, ZCCHC2, ZFPM2, ZNF117, ZNF124, ZNF180, ZNF593

Down-regulated or lower (247):
SAT1, ARMCX6, SLC7A1, SPINT2, MCF2L, TSC22D1, HACD1, OARD1, MSX1, CRYL1, GRIA2, F3, TOX, ADD3, SMOX, EYA2, MMP11, PKM, PROM1, VNN1, THBS1, FAM171A1, PRKCA, PLPP3, VEGFA,
CHIC2, SERPINA1, PMEPA1, LY75, MUC16, TREM1, ITM2A, GREB1, ALDH5A1, S100A7, KLHDC3, NPIPA1, FOSL2, SLC2A3, KIF5C, HSPB1, CXCL1, PLAT, LARP6, PAH, MAL, PI3, SCGB2A1, PODXL, SERINC3,
LOXL2, SELE, SRC, PRKCQ, SESN1, BCL2A1, COL7A1, HILPDA, RPS4Y1, PDIA3, MEIS1, FLOT1, TPBG, ADM, ENO2, HERPUD1, KYNU, EEIG1, RIPK2, ATF4, ARHGAP26, CD83, GRAMD2B, TNFAIP3, METRN,
EIF4B, MARCKS, ECM1, SCD, FOXG1, BPI, SV2A, LGR5, PRKD3, HMGA1, RGS4, CLDN10, RASSF2, AREG, PRKCH, KIF3B, YPEL5, PER1, PJA2, TACC1, ITGB4, CXCL3, TNFAIP2, FTH1, ACKR3,
ATF3, TP53, CST7, APLP1, CREB3L1, MYB, YWHAZ, GPER1, FABP7, ARHGAP32, ABLIM1, MFAP3L, VIM, COL6A2, PTN, IGFBP5, RANBP9, CSF1, TNC, EBAG9, SREBF1, AOC1, EFNB2, CD69, CX3CL1,
KDM3A, FOXA2, DHTKD1, ICA1, CHAC1, AK4, STX18, B4GALT4, CIRBP, ASCL1, BAALC, ERP29, CCRL2, MTMR11, RGS1, EREG, GJA1, NRCAM, CXCL5, BASP1, NEBL, FCGBP, NDEL1, MFGE8, COG7,
CCNB1IP1, COL9A2, GNAS, PDGFRA, TBXA2R, COX7A2L, GFAP, HTRA1, CD74, MMP12, LEFTY1, HEY1, TMOD1, BAMBI, DNAJC7, OAZ2, CRIP1, ANXA1, DLD, NDRG2, SCD5, CDKN1A, KDM5D, PHF1, DUSP2,
SALL1, SLC17A3, SLC7A5, GYPC, PDE8B, PHACTR1, PMEL, LRRN3, SATB2, CDH2, CIAO3, SOX17, CD200, RNF167, GABRB1, APOC2, PRAF2, ADAM28, ACTG2, DSP, SLC1A2, TSPOAP1, TYRP1, CXCL8, TNFRSF11B,
PASK, ALCAM, LAMC2, CNN1, PLP1, PAMR1, GABRP, GSTZ1, LCN2, STC1, DDIT4, OXTR, RNASET2, CELSR2, MAP2K5, QPCT, IRS2, COL5A1, EDN3, CXCL2, ACYP2, WIF1, ASAP2, PADI2, SPARC,
ZC3H12A, KRT5, MYLK, IL2RG, DLK1, JAG1, PCSK1N, CEMIP, RCAN1, AGR2, RUBCNL, S100P, YTHDF1, TAPBP, PLCB1, PEG3, PDE4B, ACTA2, MSLN, MAFF, TNIP1, CD34
